Organism: Homo sapiens
Source: Harmonizome dataset NIBR DRUG-seq U2OS MoA Box Gene Expression Profiles
Set type: drug perturbation
Association: gene-drug perturbation associations by differential expression of gene following drug perturbation
Measurement: gene expression by RNA-seq

Increased expression (15):
FAU, RPLP2, ATP5MF, PSMB6, RPS15A, LGALS1, TMEM258, NDUFA11, DMAC1, RPLP1, RPL28, RPL36, PPDPF, TZMP1, ROMO1

Decreased expression (1):
CPA4

Gene set: AB-32-QZ50_0.1uM
Dose=0.1uM (Novartis)
